Gene list: CPC015 MCF7 6H-scopolamine hydrobromide-10.0
Species: Homo sapiens
Database: Enrichr library LINCS L1000 Chem Pert
Set type: genes differentially expressed after treatment with a drug or compound
Resource: https://clue.io/

Up-regulated or higher (17):
GYS1, CHN1, ETS2, CBX8, LGR5, TMEM109, DPM3, GAPDH, IQCH, ATP9A, ATP6V0A2, COCH, RAD50, ARRB2, TAF1A, CCND2, PPID

Down-regulated or lower (11):
COL16A1, CTBS, DHX29, EPS8L2, ITGA2B, KATNA1, PNLIPRP2, PRAF2, SPDL1, UBE3C, ZNF451
